Organism: Homo sapiens
Source: Harmonizome dataset NIBR DRUG-seq U2OS MoA Box Gene Expression Profiles
Set type: drug perturbation
Association: gene-drug perturbation associations by differential expression of gene following drug perturbation
Measurement: gene expression by RNA-seq

Increased expression (26):
PPDPF, RHOG, GAPDH, ADRM1, PFN1, SNRPB, TUBB, MAPK12, COX8A, TRIM56, PPP1R13L, RPL41, LMNA, SLC3A2, GRINA, TINAGL1, EIF5AL1, CTSH, SDC4, PTPRA, SRMS, DTYMK, TIMP1, TAF10, CLTB,
EHD1

Decreased expression (75):
RPS12 RPS17 RPS4X GALNT14 PSMB1 WNK1 CNBP ETFA RPL9 RPS3A NFKBIA RPS27A WDR77 BEST1 CCDC163 KHDRBS1 PPP4R2 COA3 ADO SMG1 RPS23 MRFAP1 TMSB10 RPL12 ZBTB24
PSMD9 MYO18B SOD1 COA4 MTMR10 CTPS1 PPA1 WIZ FRMD6 COX6C MAGEB2 NRG1 LDOC1 COMMD7 TMED4 PEBP1 UBR7 STX12 CGGBP1 ACTR2 CNOT8 PPT1 CHCHD1 ATMIN CDK2AP1
PFDN5 ZNF599 LRRC37B RPS8 RPL7 ESCO2 MPP3 CHORDC1 RPL27A MTHFD2 GSDME TGFB1 SRSF3 DNAJC25-GNG10 NMU MDFI ATP5F1E ZNF33A ZKSCAN2 DDX52 EMSY TUBB2A PGK1 OCIAD1 VPS45

Gene list: BE-36-FY37_0.1uM
Dose=0.1uM, N(6)-acetimidoyl-L-lysine, Inducible Nitric Oxide Synthase (NOS-2) Inhibitors targeting NOS2 (Novartis, 2733506)
Link: https://pubchem.ncbi.nlm.nih.gov/compound/2733506
